# MT-ND1

Organism: Homo sapiens
Source: CM4AI KOLF21J CRISPRi Gene Perturbation Atlas, Harmonizome

Up-regulated genes (252):
AASS, ABCA8, ABCA9, ACP4, ADAMDEC1, ADAT3, ADORA2B, AFAP1, AGBL3, ALAS2, ALDH3B1, AMDHD1, ANXA10, APOB, APOD, APOM, ARHGAP40, ARL8B, ARR3, ASCL2, B4GALNT1, BAD, BCL10, BCO1, BFSP2,
BSX, C11orf86, C11orf91, C13orf46, C17orf113, C1QTNF3, C1QTNF9B, C20orf144, C22orf42, C2orf66, C7, CA12, CAMK1G, CAPS, CARD18, CASP4, CATSPER3, CCDC198, CCDC27, CCDC9B, CCL27, CCNF, CCR8, CD1D, CD48,
CD8A, CDH22, CDKN1C, CEACAM20, CELF3, CENPO, CHRND, CHRNG, CIMAP1B, CLEC18B, CLEC5A, CLIP4, COL11A2, COX7A1, COXFA4L3, CPSF4L, CTIF, CTRB1, CTSO, CXCL2, CXCL9, CXorf58, CYP26B1, DAPK1, DDN,
DENND1B, DERL3, DNAAF1, DQX1, DSG3, EFCAB12, EMX2, ENPP6, EOGT, EPCIP, EPPIN, ERVV-2, EZHIP, FAM228A, FAM240C, FAM81B, FBLN7, FGF10, FNDC5, FRMD6, GABRA1, GADL1, GALNT15, GATA5, GBP2,
GDPD3, GJC2, GLP1R, GMFG, GOLGA8M, GOLGA8T, GPA33, GPR132, GPR142, GPR6, GREP1, H2BC17, H4C1, HCST, HMX3, HP, IDI2, IFNE, IGSF8, IHO1, IL40, INSYN1, IP6K3, ITGBL1, ITM2C,
KBTBD3, KCNK18, KIAA1755, KLHL29, KLHL4, KLRC1, LCN10, LMX1B, LRRC63, LRRC72, LVRN, LY6G5B, MAGEA2B, MAPK11, MEIKIN, MIA, MMEL1, MNX1, MORC1, MPL, MRAP, MSANTD7, MYBPHL, MYOG, NAA11,
NAV2, NCOA2, NKPD1, NNMT, NR1H4, NSUN5, NUGGC, OCM, OR2AJ1, OR52N2, OR56B4, OR5H6, OR5V1, OR9Q1, P2RX1, PADI6, PANK1, PATE1, PCDHGB7, PCK1, PDCL2, PDK4, PEF1, PGLYRP4, PITX3,
PKHD1L1, PLA2G4E, PON1, PRIMPOL, PRKG2, PRR35, PRSS35, PTGFR, PTPN1, PTPN14, PUS10, RAB40AL, RAB4B, RASSF1, RASSF6, RIGI, RLN1, RORC, SAA1, SAMD7, SAP30L, SCFD1, SDCBP, SERINC4, SLC16A6,
SLC22A31, SLC24A5, SLC26A1, SLC45A2, SLC46A3, SLC51B, SLC52A1, SLC6A13, SLC6A20, SLC6A4, SLC6A7, SLC7A14, SLCO2B1, SLITRK4, SMPD1, SOST, SOX21, SPA17, SPAG6, SPATA7, SPDYC, SPDYE11, SPG21, SPNS3, STK17B,
SUN3, SYCN, TAS2R19, TBX1, TCP11X2, TERF1, THBD, THYN1, TMEM121, TMEM229A, TMEM71, TNFRSF1A, TPPP2, TPRKB, TRIM42, TSPAN16, TWIST1, UGT1A10, USH1G, VCX, VIPAS39, WBP1, YTHDC1, ZBTB32, ZIC4,
ZNF445, ZSCAN4
